Organism: Homo sapiens
Source: Harmonizome dataset NIBR DRUG-seq U2OS MoA Box Gene Expression Profiles
Set type: drug perturbation
Association: gene-drug perturbation associations by differential expression of gene following drug perturbation
Measurement: gene expression by RNA-seq

Increased expression (13):
- GAPDH (glyceraldehyde-3-phosphate dehydrogenase)
- RHOG (ras homolog family member G)
- RPLP2 (ribosomal protein lateral stalk subunit P2)
- C19orf33 (chromosome 19 open reading frame 33)
- PHPT1 (phosphohistidine phosphatase 1)
- UBC (ubiquitin C)
- TIMP1 (TIMP metallopeptidase inhibitor 1)
- MCM4 (minichromosome maintenance complex component 4)
- RPL35 (ribosomal protein L35)
- UBB (ubiquitin B)
- UBL5 (ubiquitin like 5)
- FAU (FAU ubiquitin like and ribosomal protein S30 fusion)
- GPS2 (G protein pathway suppressor 2)

Decreased expression (1):
CCSER2

Gene set: BB-21-KE77_0.1uM
Dose=0.1uM, Enzastaurin, Protein Kinase PKC beta Inhibitors;Angiogenesis Inhibitors;Inhibitors of Signal Transduction Pathways targeting PRKCB, PRKCH, PRKCZ, RPS6KB1 (Novartis, 176167)
Link: https://pubchem.ncbi.nlm.nih.gov/compound/176167
